CRCGN008_HEPG2_24H:H14
Homo sapiens, Harmonizome dataset Carcinogenome Chemical Perturbation Carcinogenicity Signatures

(2s)-2-amino-4-(ethylsulfanyl)butanoic acid 10.72 um perturbation at 24 h in HEPG2 (Carcinogenome)

Set type: small molecule perturbation
Association: gene-small molecule perturbation associations by differential expression of gene following small molecule perturbation
Measurement: gene expression by L1000 assay

Increased expression (81):
ADGRE5 CHN1 CYCS STK10 LCN2 DYNLT3 NOTCH1 CBR3 CLPX HERC6 GSTZ1 MYLK AMDHD2 UBQLN2 DCUN1D4 CDPF1 SNAP25 IKZF1 DNMT3A PACSIN3 SOCS2 CASP10 EVL JADE2 CTSL
OAS3 MCM3 TIAM1 HERC5 GPATCH8 SSBP2 OAS2 SELPLG TMEM35B DDX42 SULT1E1 RPL18 LPAR2 PLSCR1 ITM2C PTPRK POLE ZBTB35 PSMC5 ISG15 IFI44L LCP2 PAFAH1B3 TOR1B CCNF
ALG9 USP11 YJU2 DDX5 SELL FIP1L1 VPS54 ITK EMP3 SNX10 CD99 GADD45GIP1 OCEL1 ICAM2 GNA14 STRADA NAP1L2 VPS37B CYP20A1 CEBPZ PRPSAP1 HNRNPA2B1 SMARCD2 LAIR1 GNA15
GSTT1 GOLGA8F PIGB CTPS1 PTK2 EIF4A3

Decreased expression (88):
LDHD, PLEKHJ1, DNAJA3, TIMM9, ZNF586, CASP7, CNDP2, HERPUD1, ADI1, HSD17B11, CCNB1, TOMM70, ST6GALNAC2, LYPLA1, FOS, FIS1, RGS2, YME1L1, OXA1L, HSPA8, NVL, GREB1L, CAB39, SUPV3L1, CLIC4,
ST7L, NRIP1, NMD3, GSTT2B, FBXL12, PRPF4, CYB5A, TENT4A, MITF, CD58, ATP6V1F, SLC4A1, RGS18, ALS2CL, RABL6, IRS4, TM9SF3, PSG7, ZNF175, TMEM186, RAB11FIP3, PEAK1, HCFC1R1, KIR3DL3, ELL3,
TXNDC9, RAB36, POLR3K, MBOAT2, ZNF324, TFDP3, MADCAM1, UQCC1, ANKRD26, TNS4, SLC4A3, ARHGEF5, SYT17, THEM6, PRAMEF26, RAB3IL1, PRKAB1, ATP6V1A, TSKU, SH2D3C, NIPAL2, CLTB, IFT22, NMI, FSTL1,
NIT2, PRKRIP1, MAP3K2, GJA1, NAV2, TEAD1, CLUH, ANK1, GAR1, PLEKHA6, WNT5A, FMNL3, SH2D4A
